Gene list: CPC006 WSUDLCL2 6H-tgx-115-160.0
Species: Homo sapiens
Database: Enrichr library LINCS L1000 Chem Pert
Set type: genes differentially expressed after treatment with a drug or compound
Resource: https://clue.io/

Up-regulated or higher (78):
- AAK1 (AP2 associated kinase 1)
- ABR (ABR activator of RhoGEF and GTPase)
- ACTG1 (actin gamma 1)
- AIF1 (allograft inflammatory factor 1)
- ALDH18A1 (aldehyde dehydrogenase 18 family member A1)
- ALDH6A1 (aldehyde dehydrogenase 6 family member A1)
- APOOL (apolipoprotein O like)
- ASCL1 (achaete-scute family bHLH transcription factor 1)
- ATAD2 (ATPase family AAA domain containing 2)
- ATP6V0A1 (ATPase H+ transporting V0 subunit a1)
- ATP6V0A2 (ATPase H+ transporting V0 subunit a2)
- ATXN2L (ataxin 2 like)
- BCAR3 (BCAR3 adaptor protein, NSP family member)
- BCL2 (BCL2 apoptosis regulator)
- BID (BH3 interacting domain death agonist)
- BLK (BLK proto-oncogene, Src family tyrosine kinase)
- BRD3OS (BRD3 opposite strand)
- C11orf71 (chromosome 11 open reading frame 71)
- CAPN10 (calpain 10)
- CAST (calpastatin)
- CCDC33 (coiled-coil domain containing 33)
- CCNB1 (cyclin B1)
- CCNC (cyclin C)
- CCND2 (cyclin D2)
- CDC14B (cell division cycle 14B)
- CGREF1 (cell growth regulator with EF-hand domain 1)
- CHML (CHM like Rab escort protein)
- COQ8A (coenzyme Q8A)
- COX7B (cytochrome c oxidase subunit 7B)
- CYP2A6 (cytochrome P450 family 2 subfamily A member 6)
- CYP2E1 (cytochrome P450 family 2 subfamily E member 1)
- DENR (density regulated re-initiation and release factor)
- DNAH6 (dynein axonemal heavy chain 6)
- DNMT1 (DNA methyltransferase 1)
- DNTTIP2 (deoxynucleotidyltransferase terminal interacting protein 2)
- DPYSL4 (dihydropyrimidinase like 4)
- EEF1D (eukaryotic translation elongation factor 1 delta)
- EIF4B (eukaryotic translation initiation factor 4B)
- ELOC (elongin C)
- ENPP1 (ectonucleotide pyrophosphatase/phosphodiesterase 1)
- EPHX2 (epoxide hydrolase 2)
- FBXO9 (F-box protein 9)
- FTSJ1 (FtsJ RNA 2'-O-methyltransferase 1)
- FUBP1 (far upstream element binding protein 1)
- GATA3 (GATA binding protein 3)
- GORASP2 (golgi reassembly stacking protein 2)
- GPER1 (G protein-coupled estrogen receptor 1)
- GPI (glucose-6-phosphate isomerase)
- HLA-DOA (major histocompatibility complex, class II, DO alpha)
- IER3 (immediate early response 3)
- IKBKE (inhibitor of nuclear factor kappa B kinase subunit epsilon)
- IL22RA1 (interleukin 22 receptor subunit alpha 1)
- ITGB4 (integrin subunit beta 4)
- LOC220594
- MIIP (migration and invasion inhibitory protein)
- NPM1 (nucleophosmin 1)
- NR0B2 (nuclear receptor subfamily 0 group B member 2)
- NR3C2 (nuclear receptor subfamily 3 group C member 2)
- NRG1 (neuregulin 1)
- NSUN6 (NOP2/Sun RNA methyltransferase 6)
- PDE4DIP (phosphodiesterase 4D interacting protein)
- PPP1R14B (protein phosphatase 1 regulatory inhibitor subunit 14B)
- PROM1 (prominin 1)
- QKI (QKI, KH domain containing RNA binding)
- RALGDS (ral guanine nucleotide dissociation stimulator)
- RELB (RELB proto-oncogene, NF-kB subunit)
- RFNG (RFNG O-fucosylpeptide 3-beta-N-acetylglucosaminyltransferase)
- SASH3 (SAM and SH3 domain containing 3)
- SFRP1 (secreted frizzled related protein 1)
- SPAG7 (sperm associated antigen 7)
- STX1A (syntaxin 1A)
- TGFB2 (transforming growth factor beta 2)
- TGFBR2 (transforming growth factor beta receptor 2)
- TMT1A (thiol methyltransferase 1A)
- TREX1 (three prime repair exonuclease 1)
- TRIM13 (tripartite motif containing 13)
- UBAP2L (ubiquitin associated protein 2 like)
- WASHC3 (WASH complex subunit 3)

Down-regulated or lower (51):
ADORA1, ADRA1A, ALOX5, ALX3, ARHGAP28, ATXN7L1, BGN, BUB1, CA4, CD6, CEP290, COBLL1, DICER1, DNAH9, DOC2B, DPP6, DSG2, EGR1, EIF5, EIF5A, EXTL3, FMO2, FOS, FUT9, GAL,
GART, GDI2, GOLGA2, HDAC6, HEMK1, HMGCS1, HOXA10, IGFBP1, IGFBP2, ITGB3, KCNK15, LPGAT1, MELK, NQO2, PCMT1, PDIA6, PIK3C3, PLEKHH3, PRC1, RAB11FIP2, SESN1, SLC29A1, SPEN, TRAM2, URI1,
ZWINT
